GSE226397 0 V 1 CYSTINE MOUSE
Mus musculus, Enrichr library RummaGEO DrugPerturbations 2025

Study: GSE226397
Set type: genes differentially expressed after treatment with a drug or compound
Resource: https://rummageo.com/

Up-regulated or higher (578):
Irf6, Tnfrsf10b, Cdkn3, Prc1, Dennd2a, Masp1, Unc5b, Adgrg3, Inka2, Pierce1, Stmn1, Cldn15, Celf5, Fbln1, Cdc20, Ccdc178, Rad51, Iqgap3, Adgre1, Smc4, Ca13, Sfmbt2, Kdelr3, Dpysl3, Ier5,
Col4a6, Gpr153, Emilin1, Dlgap5, Bgn, Stil, Panx1, Ggta1, Parp14, Ube2c, Sox8, Sack1d, Krt20, Ms4a14, Loxl3, Rbm14, Cenps, Mrc1, IFI27L2, Esyt1, Ncaph, Gjb4, Fosl2, C5ar1, Rnf150,
Csf1, Cdc25c, Jund, Ptgds, Arhgap11a, Clec12a, Spon1, Kif2c, Ckap2, Ssbp4, Nfkb2, Ltbp3, Brca1, Actn1, Svep1, Myo1f, Bok, Ccl2, Adgrg6, Cenpf, Loxl1, Fcrl2, Mxd3, Ncapg2, Pdlim7,
Ndn, Incenp, Gpc3, S100a6, Nuf2, Apaf1, Relb, Fbn1, Mcl1, Ptpn22, Lhfpl1, Fam131c, Plekhg2, Timeless, Cpne2, Smc2, Myef2, Tedc1, Tmem130, Ankrd1, Zwilch, Plac8, Flnc, Tent5a, Pcdhac2,
Rassf4, Efemp2, Bspry, B3gnt9, Parp8, Tmem176a, Lrrc23, Fanci, C1qb, Plcd4, Eno2, Cfap44, Ly6e, Spmip3, Marcksl1, Atad5, Psmb8, Proser2, Sema5a, Igdcc4, Cpt1c, Sulf2, Fcer1g, Coro2a, Igf1,
Nnmt, Tsc22d3, Trp53i11, Lum, Timp1, Snph, Trim47, Spp1, Myof, Hnrnpa1, Aif1, Col4a1, Serpinh1, Mki67, Lgals3, Chek1, Rasl10b, Efhd2, Gdf11, Laptm5, Vopp1, Fn1, Cd68, Cdc6, Siglec1,
Rhbdl3, Cip2a, Mx1, Sytl2, Map3k20, Col3a1, Ccnb2, Mcm5, Mmp2, Kcnma1, Il34, Ncapg, Il27ra, Apobec1, Tapbp, Cd74, Trp53inp1, Mcm3, Ulbp1, Mrc2, Hcls1, B4galnt1, Nfkbiz, Lhfpl2, Hells,
Chaf1b, Maff, Cyth4, Tnfrsf12a, Psd3, B2m, Oxr1, Cpe, Rnf213, Nkx3-1, Mmp14, E2f8, Stx11, Arhgap19, Kif18b, Tlr2, Cep55, Cdh11, Chd9, Pkmyt1, Aldh1l2, Igf2bp1, Trim71, Olfm2, Ptprc,
KIAA1755, Col6a2, Ccr2, Gdf15, Hmmr, Timp2, Colec12, Pkd1, Ptpn23, HLA-DMB, Arhgap36, Bbc3, Rad54b, Litaf, Neil3, Tlcd2, Nusap1, Hspg2, Lmnb1, Rigi, Alpk1, Scn7a, Lpcat4, Relt, Mgmt,
Cntf, Rad51ap1, Cdca5, Tes, Il33, Ccng1, Adgra1, Crabp1, Isg15, Birc5, Mxra8, Socs3, Arl4c, Rgs10, Frmd7, Dhx40, Ms4a7, Cenpe, Dock2, Tcf19, Kif15, Coro1a, Psrc1, Ccna2, Camk1d,
Ephx1, Slc26a4, Nid1, Gpnmb, Ddhd1, Selenon, Sox9, Itih3, Cpxm1, Col4a2, Arhgef4, Mybpc2, Ndc80, Cenpm, Phlda1, Cd52, Bub1b, Cacng1, Ttc39a, Dusp8, Fancd2, Jun, Atad2, S100a11, Nrg1,
Chrnb1, Cxcr6, Serpine2, Ptgfrn, Bmp1, Cfi, Ccnd1, Mns1, Fen1, Islr, Scrn1, Gpc6, Exo1, Tacc3, Aurkb, Nkd2, Dkk3, Rad54l, Creb5, Epdr1, Cdca8, Exoc4, Aspm, Cdkn1a, Fos,
Kif20a, Serpina10, Arhgef25, Ctxn1, Cfh, Angptl7, Cttnbp2nl, Mark1, Lrrk1, Pclaf, Marcks, Zgrf1, Akap12, Lpo, H2ax, Tpx2, Atp6v0a1, Chpf, Slamf7, C1qtnf5, Slc43a3, Rhob, Lacc1, Nbl1, Spaca7,
Clspn, Bcl3, Ctsk, Acsbg1, Entpd2, Axl, Cstb, Gxylt2, Anxa2, Cd276, Stap2, Col1a1, HLA-DMA, Uhrf1, Ypel2, Ankrd6, KIF4A, Tgfbi, HLA-DQA1, Ccn1, Itpripl2, Wdr62, Col15a1, Parpbp, Topbp1,
Art4, Dock10, Polq, Parp3, Vcam1, Aurka, Cenpn, Plaur, Icam1, Lca5l, Klf6, Epha2, C1qc, Npdc1, Cks1b, Myo1g, Slc18a1, Zmat3, Phlda3, Hpgds, Zbed3, Avil, Cd33, Cercam, Lgals1,
Kcnh8, Tchhl1, Igfbp2, Stc2, Ccnf, Golm1, Cfap65, Nek2, Kntc1, Ccnb1, Gabrp, Abca1, Foxm1, Hgf, H2az1, Stk33, Usp11, Col6a1, Nkx6-2, Ddx41, Slc22a15, Gmnn, Medag, Htra3, Bst2,
Htr3a, Plekho1, Sfrp5, Anxa3, B4galt2, Adcy7, Ppl, Chtf18, Knstrn, Knl1, Adam11, Atf3, Fam171b, Eda2r, Ctss, Septin8, Mfap4, Plk1, Pltp, Irf4, B4galnt2, Slamf9, Ercc6l, Col1a2, Fat1,
Ptp4a1, Zfp365, Amph, Rrm1, Meis3, Dtx4, Sertad4, Chaf1a, Cldn1, Ncf2, Btg2, Adamts2, Ccdc80, Tmem43, Rrm2, Pdpn, Fhad1, Bcam, Fyb2, Mgp, Fignl1, Ttll6, Selplg, Clec7a, Dysf,
Obsl1, Mcm4, Fgl2, Melk, Ms4a10, Sla, Cep128, Pole, Cdca2, Ddias, Lig1, Igsf10, Ncapd2, E2f1, Tyrobp, Cygb, Bub1, Dtl, Trim59, Cdk1, Tuba1a, Mtfr2, Kif21b, Oip5, Lpxn,
Scin, Osmr, Matn2, Ptpn14, Egr2, Slc66a3, Sparcl1, Serpine1, Rap2b, Esco2, Fgf12, Plp2, Ska3, Ncam1, Ntm, Rab31, Cdca3, Plk4, Racgap1, Cpne7, Thbs3, Ifit2, Pbk, Zbtb9, Kif11,
Map3k6, Ly86, Casp14, Birc2, Anxa5, Lbp, Cdc7, Efemp1, Aaas, Kif22, Pik3c2b, Lif, Sacs, Irf7, Pros1, Rin1, Cd44, Cxcl16, Prrx1, Per1, Lsp1, Smpdl3b, Spdl1, Sdc3, Emp2,
Sparc, Tmem176b, Serping1, Tmem145, Cmtm3, Nlgn2, C1qa, Lat2, Frem1, Rsad1, Ttk, Ltbp4, Ccn4, Col6a3, Klrg2, Xaf1, Sf3b3, Foxj1, Irag2, Nckap1l, Abi3bp, Top2a, Ubd, Shcbp1, Gas2l3,
Scpep1, Defb36, Kif19a, Pigz, Sox4, Fblim1, Dgkk, Gtse1, Lrp1, Xirp2, Lcn2, Clcf1, Diaph3, Cfp, Ddr2, Ckap2l, Ddit4l, Anln, Plk2, Cdsn, Meltf, Lgals3bp, Tnik, F2r, Mad2l1,
Tnc, FCGR1A, Sash1

Down-regulated or lower (202):
A1cf Aamdc Abcb1b Abhd14b Abhd3 Abr Acad11 Acyp2 Adk Afap1l1 Afmid Agpat3 Akr1e1 Akt2 Aldh2 Aldh5a1 Aldh7a1 Aldh8a1 Amacr Amt Aqp11 Arhgap18 Aspdh Atp6v1g1 Auh
B3galnt1 B3gat2 Bccip Bco2 Bex4 Bhmt Bphl Camk1g Ccdc68 Cgref1 Chdh Chp1 Cideb Clybl Coq8a Crebl2 Cryz Ctbs Ctdsp1 Scp2 Ctns Cxcl12 Cyb5d1 D2hgdh Daam2
Ddc Dgat2 Dgkg Dhfr Dmgdh Dnajb11 Dnajc3 Enpp2 Epb41 Ephx2 Erich4 Fah Fahd1 Fbp1 Fbxo9 Fech Fkbp4 Fmo1 Fmo4 Folr1 Foxo4 Fut8 Gabpa Gchfr Ggact
Ggt6 Gjb1 Gjb2 Gkap1 Glod5 Gpat3 Gpx3 Gsto1 Guca2b Gucd1 Haao Hadh Hagh Haspin Hax1 Heg1 Hgd Hnrnpd Hsp90ab1 Hspd1 Hykk Idh1 Igfbp3 Il11ra1 Ilrun
Ints2 Isoc1 Iyd Kcnab2 Kcnj12 Kcnj15 Kcnj16 Kdr Kmo Krt10 Ksr2 L3hypdh Lad1 Lrat Lrpap1 Lrrc8d Man1a Maob Mcf2l Mgam Mia2 Mip Mlec Mmachc Mmd
Mocs2 Mpzl2 Mras Mrnip Mrps35 Mthfd1 Mtmr12 Myrip Nags Nipsnap1 Nit1 Nit2 Nlrp6 Notum Pabpc1l Paqr9 Pccb Pcyt2 Pdia4 Ggt1 Phyh Pink1 Pitpnm3 Plekha7 Plekhb1
Prdx5 Pycr3 Rab3ip Rdh14 Rdh16 Rida Rpain Cabp1 Sephs2 Serpinf2 Sp5 Sfxn1 Sgpp2 Sh3bp5 Shmt1 Sirt3 Slc11a2 Slc22a3 Slc25a15 Slc25a48 Slc25a51 Slc27a2 Slc7a13 Smim1 Snx29
Snx9 Spata20 Srr St13 Sucnr1 Sugct Tbc1d13 Tcea3 Me1 Tgfbrap1 Thnsl2 Thoc5 Timp3 Tmem11 Tmem38b Tmt1b Tprg1 Tprkb Trh Ttc36 Ttc7b Ugt3a1 Uqcc1 Vdac1 Vwce
Wdr5 Zfyve21
